# Genes Up-Regulated In HD Grade 1 Markers In Human Caudate Nucleus (HG-U133B) GSE3790

Organism: Homo sapiens
Source: Enrichr library HDSigDB Human 2021
Set type: gene signatures collected for Huntington's disease research
Resource: https://www.hdinhd.org/

Genes (15):
- NPL (N-acetylneuraminate pyruvate lyase)
- SYTL4 (synaptotagmin like 4)
- DTNA (dystrobrevin alpha)
- RHOBTB3 (Rho related BTB domain containing 3)
- HEPACAM (hepatic and glial cell adhesion molecule)
- SEMA6A (semaphorin 6A)
- SLC16A9 (solute carrier family 16 member 9)
- QKI (QKI, KH domain containing RNA binding)
- IGDCC4 (immunoglobulin superfamily DCC subclass member 4)
- WASF2 (WASP family member 2)
- RGMA (repulsive guidance molecule BMP co-receptor a)
- LIX1 (limb and CNS expressed 1)
- FAM107B (family with sequence similarity 107 member B)
- ITPKB (inositol-trisphosphate 3-kinase B)
- SLC7A2 (solute carrier family 7 member 2)

Study: GSE3790
